CPC013 A549 24H-s-8599-10.0
Homo sapiens, Enrichr library LINCS L1000 Chem Pert

Set type: genes differentially expressed after treatment with a drug or compound
Resource: https://clue.io/

Up-regulated or higher (86):
CEP76, GZMK, MLEC, CREM, OGT, CTBP2, STX1A, DARS1, ATXN2L, CCNH, COL10A1, CREB1, SLC14A2, CYP51A1, CDH6, H2BC8, CLN8, TGFBR2, FGF5, CFH, NPRL3, AAK1, ABCA6, LIMCH1, PNLIPRP2,
ITGA5, NPAS1, SH3BP5, FERMT2, AKR1B1, AMHR2, ADCYAP1, ADAT1, PKLR, SLC5A6, AP1M2, PRCP, NPAS2, ID4, DMWD, TBC1D1, ITGA6, HNRNPAB, LHPP, FBXO11, TRIM13, ERG, CBLL1, APBA1, MLNR,
BCR, C11orf71, GAPDH, SNCA, TNFRSF25, FYN, ERAP1, OTOF, DNTTIP2, LMX1B, HUNK, UBQLN2, ID2, LEPR, ARIH1, ABCA5, APOBR, FBXL12, ALG8, CDC14B, SGF29, CD24, ATP2B1, LAMP2, ZNF407,
BMP10, ATP2B3, CENPS, ALG12, EPOR, THAP11, CLDN15, HUS1, DCAF11, ATP6V0E1, OR2W1

Down-regulated or lower (52):
- AAK1 (AP2 associated kinase 1)
- ADCY1 (adenylate cyclase 1)
- AKR1C1 (aldo-keto reductase family 1 member C1)
- APRT (adenine phosphoribosyltransferase)
- ARHGAP26 (Rho GTPase activating protein 26)
- ARHGAP28 (Rho GTPase activating protein 28)
- ASB8 (ankyrin repeat and SOCS box containing 8)
- ASS1 (argininosuccinate synthase 1)
- ATP5MJ (ATP synthase membrane subunit j)
- ATP6V1D (ATPase H+ transporting V1 subunit D)
- AUP1 (AUP1 lipid droplet regulating VLDL assembly factor)
- BABAM2 (BRISC and BRCA1 A complex member 2)
- BCL2 (BCL2 apoptosis regulator)
- BEX4 (brain expressed X-linked 4)
- CA12 (carbonic anhydrase 12)
- CALR (calreticulin)
- CALY (calcyon neuron specific vesicular protein)
- CAPN1 (calpain 1)
- CHTOP (chromatin target of PRMT1)
- CIAO3 (cytosolic iron-sulfur assembly component 3)
- CLEC7A (C-type lectin domain containing 7A)
- CNOT8 (CCR4-NOT transcription complex subunit 8)
- CTAG2 (cancer/testis antigen 2)
- DEGS1 (delta 4-desaturase, sphingolipid 1)
- DUSP3 (dual specificity phosphatase 3)
- EIF5A (eukaryotic translation initiation factor 5A)
- EMC9 (ER membrane protein complex subunit 9)
- EPHB2 (EPH receptor B2)
- EPS8L2 (EPS8 signaling adaptor L2)
- ERAL1 (Era like 12S mitochondrial rRNA chaperone 1)
- FAM163A (family with sequence similarity 163 member A)
- FAT1 (FAT atypical cadherin 1)
- GABRR2 (gamma-aminobutyric acid type A receptor subunit rho2)
- GPX7 (glutathione peroxidase 7)
- GRK3 (G protein-coupled receptor kinase 3)
- GUCY1A2 (guanylate cyclase 1 soluble subunit alpha 2)
- GYG2 (glycogenin 2)
- IGFBP1 (insulin like growth factor binding protein 1)
- KIFBP (kinesin family binding protein)
- LAMA3 (laminin subunit alpha 3)
- LMTK1 (lemur tail kinase 1)
- MELK (maternal embryonic leucine zipper kinase)
- OXCT1 (3-oxoacid CoA-transferase 1)
- PPID (peptidylprolyl isomerase D)
- PROS1 (protein S)
- PTK2B (protein tyrosine kinase 2 beta)
- SNHG20 (small nucleolar RNA host gene 20)
- STAT5B (signal transducer and activator of transcription 5B)
- TDRD3 (tudor domain containing 3)
- TIMELESS (timeless circadian regulator)
- TMCO1 (transmembrane and coiled-coil domains 1)
- ZDHHC6 (zDHHC palmitoyltransferase 6)
